CPC006 MCF7 24H-mst- 312-11.1
Homo sapiens, Enrichr library LINCS L1000 Chem Pert

Set type: genes differentially expressed after treatment with a drug or compound
Resource: https://clue.io/

Up-regulated or higher (162):
NR0B2, CTBP1, HNF4G, ABI2, BRD3OS, SGCB, NFKBIA, DNASE1L2, GABRB3, FOXF1, ASRGL1, HCG4B, TCL6, FAM13B, ZWILCH, BIRC2, ABCF2, CCL18, KCNA6, AASS, GTF2H3, ANKRD17, ANP32A, FSTL3, CD99,
ITGB1, TAF1A, WNT7A, KCNJ3, MATR3, STXBP1, EFR3B, NOX5, HLA-DRB4, CCND2, PUDP, UGCG, SPAG7, ACSBG1, ITGB3BP, HAGH, IQGAP1, FECH, GPC1, NOX4, IVNS1ABP, BDH2, CLCN4, CTNNAL1, ACTG1,
ADCY2, FBXL12, MAPRE3, FBXO9, CHD8, B3GALT4, ACAA2, ACO2, DYNLT1, GOLGA1, CDKN2D, WSB2, C2orf68, TSEN2, PLCE1, AGPAT3, ELAVL2, MCM3, ATP1A1, RNF19A, GRID2, TF, FAH, SORBS3, GRN,
LRIG2, KCTD7, CALU, ASMTL, CCL25, CYLD, SYNGR3, CHRNA9, IL15, CERS4, LRRC14, KCND3, ENC1, CCDC106, TNFAIP8, GNL3L, EYA2, PAH, YME1L1, ARHGAP11A, ARHGEF6, SYK, TFEB, PMM2, CNOT7,
DDB1, NKAPD1, ZWINT, NR0B1, LAMA5, CRHR1, DDB2, TIPARP, MIS18A, TKFC, NCAPD2, SH3BP5, ABI3BP, TBC1D9B, MBNL1, TAFAZZIN, PNMA2, FOXI1, ADH5, FGA, ASMTL-AS1, KIRREL1, ATP9B, HDGFL3, SCYL3,
BAP1, RAP1GAP, FLJ42627, UCP3, UBQLN2, AKT1, HOMER2, ITCH, ARID5B, CRY2, PTK2B, TLCD3A, AGPAT4, GATA1, MKNK1, CBX3, ADM, KIF5C, LHCGR, APOOL, COPS7B, JPT2, MCFD2, CDH3, PSTPIP2,
HIC2, CFH, NRIP2, CDH15, KIF15, DCAF11, APOE, ADH6, AKR1B1, DNAJB4, QARS, ARL4A

Down-regulated or lower (113):
AAGAB AARS1 ABCC6 ABCG1 ACAA1 ADAM20 ADD3 AIMP2 ALOX5AP ANK2 APRT ARAP3 ARL2BP ARPC3 ATP6V1D AURKA AXIN1 AZI2 BTG2 BTN3A1 C1GALT1 C22orf31 CACFD1 CADM4 CALD1
CALM1 CALML4 CALML5 CCKAR CD164 CD226 CD24 CD86 CDC14B COL6A1 CPM CPNE6 CXCR1 CYP2C9 DCAKD DDX19A DENR DHX29 DHX32 DICER1 DNAH3 DNAJB6 DOCK9 DUSP2 DYNLL1
EFCAB14 EIF4G1 EP300 FBXO11 GNAS GPATCH3 GRIN2A HAX1 HIF1A ID2 ID4 IDH1 IER3IP1 IFT122 IFT81 IGFALS IGSF3 IKBKB INAVA ITGB5 KDM4A KEAP1 KIAA0509 LHX1 LILRB3
LPCAT4 LYST MAMLD1 MELK MPP3 MRM1 MSRA NAV2 NET1 NFIB NPRL3 NQO2 NRAS NRIP1 NRSN2 NRTN NSG2 PHC1 PPIG PRDX3 RAD54L2 RASA1 RPS6KA1 SMARCC1 SMYD3
SNAPC3 SOS2 SZRD1 TAPBPL TERF1 TFDP1 TIMM17B TRAM2 UBE3C UBR5 UFM1 WIPF2 ZNF451
